Set: norethisterone-5474
Species: Homo sapiens
Database: Enrichr library Old CMAP
Set type: genes differentially expressed after treatment with a drug or compound
Resource: http://www.broadinstitute.org/cmap/

Up-regulated or higher (100):
ABCC3, ADD2, ANXA2P3, APOL6, AQP7, ARHGDIA, ARHGEF11, ARL4C, BIRC3, C2orf72, CA9, CCL27, CCN4, CDK14, CEACAM1, CES3, CFLAR, CORO2B, CPA4, CTNNA2, CYP1A2, DCTN2, DHRS12, DNAJB9, DOCK6,
EGR3, EREG, EVPL, EXT1, EZH1, FARP1, FBXL7, FDPS, GPSM3, GSAP, GUCY1B1, H2AC16, HLA-DMA, HOMER3, IGFBP5, IL4R, ING2, ITGB1, JMJD6, KCNAB1, KLRG1, LDLRAD4, LINC00472, LOC100288178, LOC100289563,
LOC257152, LOC91316, LONRF3, LRP12, LRTM1, LY6G6C, MAN2A2, MAP3K9, MT1F, MTSS1, MYBL1, NMT1, NXF2, PCDHGA10, PDE8B, PISD, PMCHL1, PPP3R1, PTGS1, RAB14, RBMY2FP, RGL1, RNF6, RRP12, RTEL1,
RUNX3, SCN10A, SIRT5, SLC14A2, SLC24A1, SLC2A1, SLC49A3, SLPI, SMPD2, SMTN, SPINK2, SPN, SPTA1, SRP72, SSPN, STX2, TBCD, TFAP2C, TM4SF1, TMEM209, TSSK2, USP9Y, VHL, ZFP36L2, ZNF44

Down-regulated or lower (100):
- ABCC4 (ATP binding cassette subfamily C member 4 (PEL blood group))
- ADTRP (androgen dependent TFPI regulating protein)
- AFF4 (ALF transcription elongation factor 4)
- ALKBH4 (alkB homolog 4, lysine demethylase)
- ARHGEF16 (Rho guanine nucleotide exchange factor 16)
- ARHGEF5 (Rho guanine nucleotide exchange factor 5)
- B3GNT4 (UDP-GlcNAc:betaGal beta-1,3-N-acetylglucosaminyltransferase 4)
- BAG4 (BAG cochaperone 4)
- BATF (basic leucine zipper ATF-like transcription factor)
- BCAS1 (brain enriched myelin associated protein 1)
- BCL9 (BCL9 transcription coactivator)
- BMAL2 (basic helix-loop-helix ARNT like 2)
- C5 (complement C5)
- CALCOCO1 (calcium binding and coiled-coil domain 1)
- CAPRIN2 (caprin family member 2)
- CASP3 (caspase 3)
- CBX4 (chromobox 4)
- CCDC9 (coiled-coil domain containing 9)
- CCNL2 (cyclin L2)
- CD302 (CD302 molecule)
- CENPT (centromere protein T)
- CLEC4E (C-type lectin domain family 4 member E)
- CYP1A1 (cytochrome P450 family 1 subfamily A member 1)
- DHRS11 (dehydrogenase/reductase 11)
- DHRS3 (dehydrogenase/reductase 3)
- DSCAM (DS cell adhesion molecule)
- DYNC2I1 (dynein 2 intermediate chain 1)
- EPB41L5 (erythrocyte membrane protein band 4.1 like 5)
- ERN2 (endoplasmic reticulum to nucleus signaling 2)
- ETAA1 (ETAA1 activator of ATR kinase)
- F3 (coagulation factor III, tissue factor)
- FBXO31 (F-box protein 31)
- FOXRED2 (FAD dependent oxidoreductase domain containing 2)
- GABRB2 (gamma-aminobutyric acid type A receptor subunit beta2)
- GMEB1 (glucocorticoid modulatory element binding protein 1)
- GMPR2 (guanosine monophosphate reductase 2)
- H2BC11 (H2B clustered histone 11)
- HIRIP3 (HIRA interacting protein 3)
- IKZF5 (IKAROS family zinc finger 5)
- IRF6 (interferon regulatory factor 6)
- KLHL26 (kelch like family member 26)
- KLK5 (kallikrein related peptidase 5)
- KREMEN2 (kringle containing transmembrane protein 2)
- LCP1 (lymphocyte cytosolic protein 1)
- LINC00339 (long independently transcribed non-coding RNA 339)
- LMBR1L (limb development membrane protein 1 like)
- LOC100288007
- LOC100288939
- LPXN (leupaxin)
- LYRM9 (LYR motif containing 9)
- LZTS3 (leucine zipper tumor suppressor family member 3)
- MAGI1 (membrane associated guanylate kinase, WW and PDZ domain containing 1)
- MAP3K20 (mitogen-activated protein kinase kinase kinase 20)
- MCRS1 (microspherule protein 1)
- MED24 (mediator complex subunit 24)
- MGST2 (microsomal glutathione S-transferase 2)
- MITF (melanocyte inducing transcription factor)
- MTERF4 (mitochondrial transcription termination factor 4)
- NPL (N-acetylneuraminate pyruvate lyase)
- OPN3 (opsin 3)
- OR7E47P (olfactory receptor family 7 subfamily E member 47 pseudogene)
- OTUD3 (OTU deubiquitinase 3)
- PACS1 (phosphofurin acidic cluster sorting protein 1)
- PARP16 (poly(ADP-ribose) polymerase family member 16)
- PGP (phosphoglycolate phosphatase)
- PIM2 (Pim-2 proto-oncogene, serine/threonine kinase)
- PLEKHA6 (pleckstrin homology domain containing A6)
- POLR3D (RNA polymerase III subunit D)
- POPDC3 (popeye domain cAMP effector 3)
- PPT2 (palmitoyl-protein thioesterase 2)
- PRODH (proline dehydrogenase 1)
- PRSS22 (serine protease 22)
- PTCD2 (pentatricopeptide repeat domain 2)
- RIPK4 (receptor interacting serine/threonine kinase 4)
- RPS6KC1 (ribosomal protein S6 kinase C1)
- RUFY2 (RUN and FYVE domain containing 2)
- SH2D4A (SH2 domain containing 4A)
- SLC12A5 (solute carrier family 12 member 5)
- SLC22A4 (solute carrier family 22 member 4)
- SLC4A2 (solute carrier family 4 member 2)
- SLC9A2 (solute carrier family 9 member A2)
- STXBP2 (syntaxin binding protein 2)
- SULT1E1 (sulfotransferase family 1E member 1)
- SUN2 (Sad1 and UNC84 domain containing 2)
- TAOK1 (TAO kinase 1)
- TCTA (T cell leukemia translocation altered)
- TESC (tescalcin)
- TIMM17B (translocase of inner mitochondrial membrane 17B)
- TMEM183A (transmembrane protein 183A)
- TPRA1 (transmembrane protein adipocyte associated 1)
- TRAPPC14 (trafficking protein particle complex subunit 14)
- TRIM36 (tripartite motif containing 36)
- TRMT13 (tRNA methyltransferase 13)
- USB1 (U6 snRNA biogenesis phosphodiesterase 1)
- USP27X (ubiquitin specific peptidase 27 X-linked)
- VPS33A (VPS33A core subunit of CORVET and HOPS complexes)
- WDR19 (WD repeat domain 19)
- ZBED1 (zinc finger BED-type containing 1)
- ZBTB25 (zinc finger and BTB domain containing 25)
- ZNF74 (zinc finger protein 74)
